Organism: Homo sapiens
Source: Enrichr library LINCS L1000 Chem Pert
Set type: genes differentially expressed after treatment with a drug or compound
Resource: https://clue.io/

Up-regulated or higher (69):
ACSL3, ADA2, ADD3, ANKRD10, ATF3, ATP2A3, BAMBI, C4BPA, C7, CDKN1A, CFB, CKB, COL2A1, CREB1, DNAJB1, EGR3, ETV1, EXOSC4, EZR, FOSB, GADD45B, H1-2, H2AC6, H2BC12, H2BC12L,
H2BC4, H2BC5, H2BC6, H2BC7, H2BC9, H3C10, H4C8, HEXIM1, HLA-DQA1, HP, HSPA1A, HSPA6, HSPA8, ID2, IGHM, IGKV1-5, IGL, INSIG1, KDM3A, KLF4, LTA4H, MSX1, MUC5B, NR4A1, NR4A2,
OPN3, PCDH9, PCYOX1, PEG10, PLPBP, PNP, PRKCB, RARRES1, RBP1, RGS2, RGS4, RSRP1, SAT1, SLC26A2, SOX4, SULT1A1, TMEM45A, USP7, ZFP36

Down-regulated or lower (46):
- KLHL9 (kelch like family member 9)
- AQP3 (aquaporin 3 (Gill blood group))
- PODXL (podocalyxin like)
- SMC3 (structural maintenance of chromosomes 3)
- UQCR10 (ubiquinol-cytochrome c reductase, complex III subunit X)
- IFIT3 (interferon induced protein with tetratricopeptide repeats 3)
- NR2F2 (nuclear receptor subfamily 2 group F member 2)
- HOXA10 (homeobox A10)
- HOPX (HOP homeobox)
- AZGP1 (alpha-2-glycoprotein 1, zinc-binding)
- PIP (prolactin induced protein)
- KEAP1 (kelch like ECH associated protein 1)
- RRS1 (regulator of ribosome synthesis 1)
- CCL2 (C-C motif chemokine ligand 2)
- HMGCS2 (3-hydroxy-3-methylglutaryl-CoA synthase 2)
- RAD51AP1 (RAD51 associated protein 1)
- PERP (p53 apoptosis effector related to PMP22)
- PLPP1 (phospholipid phosphatase 1)
- RTN2 (reticulon 2)
- SCGB1D2 (secretoglobin family 1D member 2)
- S100P (S100 calcium binding protein P)
- GOLGA4 (golgin A4)
- ATF1 (activating transcription factor 1)
- PEA15 (proliferation and apoptosis adaptor protein 15)
- NOP16 (NOP16 nucleolar protein)
- NUAK1 (NUAK family kinase 1)
- ENPP2 (ectonucleotide pyrophosphatase/phosphodiesterase 2)
- SASH1 (SAM and SH3 domain containing 1)
- MAF (MAF bZIP transcription factor)
- MAP7 (microtubule associated protein 7)
- NIBAN1 (niban apoptosis regulator 1)
- CSTA (cystatin A)
- TCERG1 (transcription elongation regulator 1)
- ADAMTS5 (ADAM metallopeptidase with thrombospondin type 1 motif 5)
- ZBED1 (zinc finger BED-type containing 1)
- HEBP2 (heme binding protein 2)
- AREG (amphiregulin)
- DACH1 (dachshund family transcription factor 1)
- CCDC86 (coiled-coil domain containing 86)
- ANPEP (alanyl aminopeptidase, membrane)
- BIRC2 (baculoviral IAP repeat containing 2)
- TGFBR3 (transforming growth factor beta receptor 3)
- ARHGEF2 (Rho/Rac guanine nucleotide exchange factor 2)
- LHX2 (LIM homeobox 2)
- SUV39H1 (SUV39H1 histone lysine methyltransferase)
- CXCL8 (C-X-C motif chemokine ligand 8)

Gene set: LJP006 HS578T 3H-BI-2536-10
